Organism: Homo sapiens
Source: Enrichr library Sciplex Drug Perturbation Signatures 2025
Set type: genes differentially expressed after treatment with a drug or compound
Resource: https://jaspar.elixir.no/

Up-regulated or higher (499):
HACD3 ANKRD17 NOLC1 BAZ1B DMXL2 POLDIP2 STK38L ACIN1 ACAD10 FAM117B GPBP1L1 ANKAR UBP1 RBBP8 YIF1A MUSK MON1B PCGF5 STAT1 COX7C PBX1 CADM1 MARK2 UVRAG ADAMTS19
CTTN GATA3 CENPE METTL8 SLC25A16 ATXN7 SOS1 CCSER1 TCFL5 TACC1 STC2 PLXDC2 USP3 GET3 ENTREP1 TET2 TOM1L2 USP4 STPG2 CCDC88C FLNB DSTYK RORA PPP2R5A GEN1
POGZ ARPP19 GPR107 CBFA2T3 TMEM165 AP2A2 EPN2 CNOT10 TMEM164 ARFGEF1 MIPEP KRT8 PPIP5K2 NBPF19 DICER1 MSI2 SLC7A2 CPT2 TGOLN2 SLC25A14 SNX29 SUPT16H HNRNPR ARFGEF2 ATF7IP
CCDC7 FBXW11 PPP2R2A PNKD KLHL28 EPS15 ATAD2B COMMD1 ZBTB38 TOP2B XPR1 SBF2 KRT19 LDAH ZRANB3 NOTCH3 MMP16 VAV3 FBXO11 FNDC3A MAN1A1 CCT3 CAPRIN1 ZCCHC10 ELAPOR1
RPS17 LARS2 RPS7 DARS1 DDAH1 METTL25 TMEM150C ATP6V0B ASPM THBS1 ZNF785 ABTB2 RABEP1 NPEPPS NGLY1 ATRNL1 FAM168B TSC2 LMBR1 ARSD KLHL4 BDP1 TENM3 PPP1R13B RIC1
SPG11 MYO9A ARSG CYRIB LARGE1 NR3C1 SLC38A6 MED13 TERF1 RNF169 RAB3D EML5 ZBTB37 NINL ADAR UGGT1 HMG20A HIP1 TFDP2 GLRA3 XRCC2 KRTAP11-1 COX4I1 WNK1 PRPF3
PRKCE NRG3 RBFOX2 GREB1 AHNAK BBX VEZT GOLGA2 KAT6B FARS2 CKAP4 KDELR1 AATF RNASE12 MMAB CNKSR3 TMEM64 ELP4 MARCHF3 CXXC5 SLC25A42 PRXL2A CLNS1A TRIQK OTUD7B
H2BC8 SGCG PTMA TKT MRTFB ELP2 BLTP2 UIMC1 PABPC1 MARVELD3 ESR1 SLC19A2 DDX24 HIPK3 ATG10 STK11 UTP20 ARMCX5-GPRASP2 SESN1 DENND1A HNRNPD HOOK2 FAR1 PGAP2 FOXN3
ITSN1 KIF16B IFT43 CBX5 PARD3 VEPH1 ID3 NAALADL2 PIK3C2A TSG101 SEL1L FBXW8 ZNF292 KIDINS220 IARS2 LUC7L3 CTR9 STARD7 MAP4 ANO10 BLTP3A TNRC6C PLCL1 NDUFB9 MDM4
PARD6B ITGB5 MREG EIF5B ARL15 PARP14 TCF12 RAB31 ARIH1 MDGA2 CELSR2 KRT18 PURA NKAIN1 GOLGB1 ATP6V1G1 NPTN COPE ENOPH1 USP34 PREX1 RNF213 YARS1 SYNGAP1 PPP2R5E
TXN2 HRNR ABHD17B RPL8 SGMS1 ATXN1 S100A11 CBFA2T2 CMBL TOP6BL VSIG10 IGF1R TBL1XR1 MBTPS1 CENPB SCFD1 UBE2E2 ANKRD26 TMCC1 PRSS8 RGS6 PTPN13 LCORL CKAP5 NR2F2
DENND2C RPS8 HS3ST3A1 NBPF10 MYO10 IGSF1 RTN3 H2AC6 RAP1A NBEAL1 NME1 QRICH1 BCAR3 SMARCC1 HLCS BABAM2 GAPDH SCUBE2 RPL35A RSL1D1 CAV1 TTC23 CAND1 HMCN1 DDI2
MSH3 CLTC SRRM2 HACD2 PANK3 EIF2AK2 OSMR WDFY2 ATP6V1C1 SIL1 PHTF2 RNF13 GFRA1 PUM2 SMIM14 ANKRD28 KHDC4 LRRC58 MTA3 POLK H3-3B MPP2 ITPRID2 RHOBTB3 TRAK2
HMGB1 TNRC6A SSBP2 SLC39A10 COA1 RASA2 CALCR FOCAD RCL1 SACK1B RPL12 CTCF ARHGAP35 ANKRD11 EIF4G3 SEMA3C CAPN15 MACROD1 CUX1 RBPJ CCDC57 ERP29 UBN2 FHIT ATP13A1
WAC TPD52L1 OSGIN2 WDR89 SYTL4 GOLGA4 SRGAP1 USP15 GPHN MYL12B PLCB4 TBCK SEC62 ASCC1 ZNF101 LRBA SLIRP TRIM56 R3HDM1 FGF13 NMT1 SP100 DDX3X SET REST
FCHSD2 FOXK2 SULF2 NOS1AP SFXN2 COBL GAN SYNE2 HSPA8 RASGRP1 PCYOX1 PRKCSH CTDSP2 UBE4B NOB1 PDE8A CAMKMT EEF1A1 DSCAM PCM1 THSD4 PTBP3 TCEAL6 SAMHD1 AFDN
DNAJC6 RCC1L CLTCL1 MRPL20 FZR1 SLC4A7 DPP8 FAM234A SLC25A29 ABCC5 EEIG1 ATRX HSPA9 ABHD2 RBM25 WDR73 RIGI MALRD1 HELZ STAM AKAP13 VHL SMCHD1 METTL16 JADE3
SLC38A10 NRCAM ZNF592 RAP1GDS1 IQCE HUWE1 LARP1 ZNF107 SMARCB1 RMND5B SLTM SCD SMC4 DNM1 MBNL3 USP53 KXD1 HYCC2 TMED10 SPIDR SARS2 CAPZA2 TFF1 TFRC CPEB4
RNMT HNRNPUL1 GLMN DGKD ACOT7 GRHL2 NEO1 UBQLN1 ZNF43 DAAM1 KMT2C CHD8 TASP1 UGT2B15 SKAP2 SEC63 PRPF38B FOXA1 LDLRAD4 IFIT3 PEDS1 PREPL CELSR1 RHPN2 RPL23
SUFU ATP8B1 TM7SF2 PLEKHA1 PSMD7 ZNF217 MAN2A1 PSME4 SH3D19 DAZAP1 SLC44A2 PPP1R12A ZNF367 SLC24A3 ZKSCAN1 PICALM RAB14 PSMA3 RHOD USP7 ST6GALNAC2 PLXND1 CGN COX5B

Down-regulated or lower (498):
AARS1, ABHD3, ABL1, ABR, ACAP2, ACBD3, ACTG1, ACTN4, ADCY9, AGO3, AGTPBP1, AHCYL1, AHCYL2, ALKBH5, ANAPC16, ANAPC5, ANK3, ANP32B, ANXA7, AOPEP, APBB2, APPBP2, ARF4, ARHGAP11B, ARHGEF12,
ASAH1, ASF1B, ASH1L, ASXL1, ATAD2, ATE1, ATOSA, ATP2A2, ATP6V0E1, ATP9A, ATXN7L1, B4GALT1, BAG3, BAZ1A, BBLN, BCAP29, BICDL1, BMP7, BPTF, BRCA1, BRCA2, BRIP1, BSG, BTBD7, BZW2,
CA8, CACNG4, CALR, CALU, CAMK1D, CAMK2G, CAMTA1, CAP1, CAPZB, CASK, CASP8AP2, CBFB, CBX4, CCAR1, CCDC125, CCDC47, CCDC6, CCNF, CCNI, CD81, CD9, CDC37, CDC42SE2, CDC50A, CDK13,
CDK6, CDYL2, CENPP, CEP350, CERS6, CHURC1, CMC2, CMTM6, COL4A5, COPA, COPB1, COX8A, CPSF7, CRTC1, CSDE1, CTBP2, CTSD, CYB561, CYTH1, DBNDD1, DCAF1, DCAKD, DCTN2, DDB2, DGKH,
DHX15, DIAPH2, DLC1, DLG1, DLGAP3, DNAJA1, DNAJC1, DNM2, DNMT1, DPM1, DPY19L4, DROSHA, DSPP, DSTN, DTNA, DYM, E2F3, ECE1, ECPAS, EEF1D, EEIG2, EGR1, EIF4A1, ELK4, ELOB,
ELOF1, ENO1, ENSA, EPB41, EPB41L5, EPCAM, EPHA4, ERC2, ESYT1, ESYT2, ETF1, EXOC4, EXT1, EYA3, EZH2, EZR, FAF1, FAM120A, FAM168A, FAM177A1, FAM222B, FANCA, FANCD2, FGD4, FKBP3,
FLOT1, FMN1, FNBP1, FOS, FOXK1, FRS2, FUT8, GALNT6, GANAB, GATAD2A, GATAD2B, GCH1, GDAP2, GDI2, GLG1, GMPS, GOLPH3L, GON4L, GORASP2, GPR137C, GPRC5A, GRB2, GSR, GSTO2, GTF2I,
GTF2IRD1, GTF3C1, HDGF, HEATR5B, HECTD4, HERC4, HIF1A, HMGCS1, HNRNPA1, HNRNPF, HNRNPK, HP1BP3, HSP90AB1, HSP90B1, HSPB1, IFI6, IFT88, ILRUN, INPP4B, INVS, IPO7, IQANK1, IRS1, ISG15, ITGB1,
ITGB4, ITPK1, ITPKC, JUP, KDELR2, KDM2A, KDM5B, KIF14, KLHDC4, KNL1, KPNA2, KPNA6, KRT80, KYNU, LATS1, LDLR, LGALS3BP, LIMK2, LITAF, LLGL2, LMNA, LOC112694756, LONRF2, LPP, LRIF1,
LSR, LY6E, MACC1, MAML2, MAN1A2, MAP4K4, MAPK6, MARCHF5, MARK4, MBD4, MBD5, MCPH1, MDM2, MIS18BP1, MKI67, MLLT3, MON2, MPRIP, MROH1, MTHFD1L, MTIF2, MVD, MYBL2, MYH14, MYH9,
MYL12A, MYO1B, MYOF, MYT1, MZT2B, NCAPD2, NCOA3, NCOA6, NDC80, NEDD4, NF1, NFAT5, NFATC2, NHSL1, NLK, NOL11, NOL4L, NPAS3, NPRL3, NSD2, NT5DC1, NUCKS1, NUP153, NUP205, NVL,
OGA, OSBPL10, P4HB, PACS1, PAIP2, PALLD, PAN3, PATJ, PDS5B, PDXK, PDZRN3, PER2, PERP, PFKP, PGCKA1, PHF12, PHIP, PIGL, PITPNC1, PKP4, PLCB1, PLEKHA5, PLOD2, PLOD3, PMEPA1,
PNPT1, POTEF, PPDPF, PPIB, PPM1D, PPM1E, PPM1G, PPP1CA, PPP2R3C, PPP2R5C, PPP3CA, PPP4R3A, PPP6R2, PRKCA, PRKCI, PRKRIP1, PRP4K, PRR11, PRRC2A, PRSS23, PSEN1, PSMC3, PSMC5, PSPC1, PTGES3,
PTPN12, PTPRJ, PUM1, PXDN, RAB10, RAB22A, RAB3GAP2, RABL6, RACK1, RAD18, RAD51C, RANBP17, RAP1B, RCOR1, RFWD3, RFX7, RHEB, RNF10, RNF130, RNF216, RPL14, RPL27, RPL28, RPL30, RPL36,
RPL38, RPLP0, RPLP1, RPLP2, RPRD2, RPS10, RPS11, RPS14, RPS15, RPS19, RPS20, RPS21, RPS27A, RPS29, RPS6, RPS6KB1, RPS9, RTN4, S100A10, SAPCD2, SCAI, SCARB1, SEC16A, SEC31A, SEC61A1,
SEPTIN9, SERINC5, SERPINA2, SFPQ, SFXN5, SH3RF1, SIK3, SIN3A, SIPA1L1, SKA2, SKIC3, SLC16A7, SLC38A1, SLC39A11, SLC6A4, SLF2, SMARCD2, SMURF1, SMURF2, SND1, SNRPA1, SNTB2, SORT1, SPAG9, SPATA2L,
SPINT1, SPRED2, SQSTM1, SRPK2, SRSF4, STAM2, STAT3, STIL, STK24, STK38, SUSD4, SYAP1, SYCP2, SYNCRIP, SYT1, TAF13, TANC2, TAOK3, TASOR2, TLE1, TLK2, TM9SF3, TMEM38A, TMEM63A, TMSB10,
TMTC2, TNKS2, TNPO2, TOM1L1, TOP3A, TOPBP1, TPM3, TPM4, TPX2, TRA2A, TRAFD1, TRAM1, TRAPPC9, TRIM24, TRIM27, TRIM28, TRIM33, TRPS1, TTC19, TUBA1B, TUBB, TUBD1, TUFM, TUG1, TUT7,
UBA1, UBA2, UBB, UBC, UBE2K, UBR5, UBTF, UEVLD, UGDH, ULK4, UNC45A, UQCRC1, USO1, USP32, VAPB, VAV2, VGLL4, VMP1, VPS13D, VPS28, VPS51, VPS54, VPS72, VWA8, WDR83OS,
WEE1, WWOX, XBP1, XPO1, XPOT, YAP1, YME1L1, YWHAB, YWHAE, YWHAQ, YWHAZ, YY1, ZC3H13, ZCCHC7, ZDHHC9, ZER1, ZFP36L1, ZFR, ZNF638, ZNF644, ZNF652, ZNF804B, ZSWIM6

Gene set: MCF7 ZILEUTON 100NM 24H
